Silenced gene: DGCR6
Species: Homo sapiens
Database: CM4AI KOLF21J CRISPRi Gene Perturbation Atlas, Harmonizome

Up-regulated genes (239):
RPS19BP1, SPMIP4, FPR2, EPHB3, OR2A42, THBD, CD177, F5, USP6NL, IRX5, NPSR1, RTL4, DPPA3, ACRBP, CCDC122, PSAPL1, ITGBL1, RFC1, PDF, PDXDC1, EXOC3L4, GPRC6A, DOK7, SERPINC1, GCKR,
OR51M1, PTPRH, ORM1, TBX21, TREH, CX3CL1, TMPRSS4, CFAP97D1, PROB1, RAMACL, AQP7, SIX6, FAM180A, CYP2E1, NFIX, MYBL1, SCD, GOLGA8N, ASMT, CELF3, CCDC163, SLC35F1, TEKTIP1, CXorf65, TMEM132D,
LRRC31, DKK4, TAS2R50, PRAP1, STYXL2, METTL5, SLC6A18, CLNK, NSFL1C, ITGB6, MMD2, SAMD9, LIN7A, PITX2, ASAP1, ATP5MGL, DNASE1L2, NIBAN3, PGAM2, COX6A2, PLEKHH3, DBH, ANKRD63, ANKRD55, AMER2,
TAPT1, AFG2A, GRIN1, AIFM1, LILRB5, TDRD6, COPZ2, ANKRD22, C8orf48, MFSD6L, GMNC, ZSCAN23, TMPPE, FRG1, C20orf144, SCML4, RAB36, DNAI7, GOLGA8K, CXorf58, ARHGEF25, MEIS2, QNG1, RIBC1, CFAP65,
ZNHIT2, CSGALNACT1, ID1, MILR1, SEMA3G, PDK4, MAP3K19, CFAP47, ST6GALNAC4, CFAP54, HPGDS, ACTG2, ICAM1, LONRF3, RNF41, FAM131C, LCN1, STAM2, JHY, CRHBP, PNMA1, NHLH1, FERMT3, H2BC15, OR8A1,
GLYATL1B, TMEM184A, NAT16, COL6A3, SCAF8, INHA, RNF17, CABP7, CYP26B1, LONRF2, PLA2G5, STT3B, CRIP1, MSX1, TACSTD2, TSPAN8, COLEC10, MEIG1, CCDC17, SIRPB2, SLC38A3, STRA8, SP140L, PDCD6IP, AGXT2,
TG, TUBB8, FRMD4B, ATP13A5, CTCF, EDAR, C1QL2, CLDN5, OPRL1, UBL7, KIAA1755, RAD51B, ILDR2, GLYATL3, HPCAL4, RHBDF1, TSNAXIP1, WDR87, KIF2B, ARHGEF15, CCN6, ITIH6, DEFB135, ATP5PB, CTNNBIP1,
POTEF, ZMYND12, GATA4, NFE2L1, VPS54, ARSI, PLA2G2A, IFIT3, DCST2, INHBB, OCSTAMP, CYS1, EFCAB3, SLC23A3, SLC17A8, SLC4A1, NPPC, CYP4A22, MRLN, MOBP, PCDHB9, GPCPD1, CD28, HSD3B2, C3AR1,
SPINK4, MS4A13, CPOX, OSGIN1, SLC26A9, ZC2HC1B, AMBP, GRAP2, SERPINE3, NXPH3, FYB2, GLIPR1L2, CPA2, H3-7, RPAIN, MLN, PNLIPRP2, SOWAHB, SLC35D1, NPFF, MTTP, NWD2, EMCN, MINAR2, TMEM235,
CCNP, CDK3, FAM177B, CLN8, GCNT3, SIM2, GBA3, KEL, SRL, CAPS, SERPINA10, TDRD10, ART5, SH2D6
